Cytochalasin-D
Homo sapiens, Enrichr library LINCS L1000 Chem Pert Consensus Sigs

Set type: genes differentially expressed after treatment with a drug or compound
Resource: https://maayanlab.cloud/sigcom-lincs/#/Download

Up-regulated or higher (249):
ICAM1, PROM1, RFTN1, RBPMS, COL14A1, RNF167, TACC2, CCN1, PRSS8, NECTIN2, IDS, ILK, SFXN3, COL4A5, NAV2, GADD45B, TNFAIP3, FLNA, EPCAM, NUAK1, FNBP1, FOSL2, GSTP1, PMEPA1, PLN,
LRP10, PALLD, INAVA, KDM3A, RELB, GRINA, UBR4, HSPG2, SEL1L3, TRAF5, DUSP4, GNAS, RAB9A, TNS3, NTRK2, TPM2, GM2A, KLF6, NEDD9, CTSA, RPS4Y1, SPINT1, IL1A, CST1, NKX2-1,
SFRP4, CSRP1, SFTPB, POU2AF1, PPFIBP2, CDKN1A, TPP1, CD74, ZYX, AGRN, CRIP1, GREM1, ACOT9, NPIPB3, NFKBIA, MLPH, VGLL4, STXBP2, NFKB1, AOC3, PDGFRL, ZHX2, CPM, MYO6, MFGE8,
LAMC2, TIPARP, LAMA3, ITGB4, ITPR3, TMC5, TJP2, PLXNB2, ATXN1, STX1A, GPNMB, ERBB2, PODXL, NCOR2, LXN, CDK19, OSBPL10, HCFC1R1, EDN1, KRT18, FHL2, SQSTM1, FOSB, PDLIM5, DDIT4,
CLSTN1, CAPG, MYH9, PLAAT3, BIRC3, IRS1, ADGRG6, MICAL2, CHRDL1, PDLIM3, MMP7, COL10A1, CD81, PDLIM7, DUSP10, PFKP, AGR2, MET, AREG, RHOF, LIMS1, FOXO3, PXDC1, LPP, MSMB,
EGR3, PDGFA, PCP4, INHBA, WFDC1, IER3, IL2RG, AMIGO2, TNIP1, KRT81, GSDME, ELF4, SFTPA2, IFI27, TLR4, GULP1, LAMP1, ANOS1, PHACTR2, SPTAN1, CX3CL1, CD151, CTSH, CEMIP2, MYO1E,
CLDN3, DUSP3, CYFIP2, WDR45, GPR137B, LITAF, MYH11, EPS8L2, ACTN4, POLD4, ISG20, SETD5, SH3BGRL, LAMP5, ABLIM1, PHLDA2, LDLR, SDC4, HOPX, PIM1, USP9X, TACC1, SAT1, CDIPT, ZNF185,
MAP7, FNDC3B, CYB5R2, MGLL, ALCAM, TNS1, DUSP5, SPINT2, ATP9A, TGM2, ATP6AP1, STX7, REEP1, CXCL14, LAMB3, CD58, LIMCH1, PINK1, COMP, PLPP2, PLAU, ANXA3, CD44, LGALS1, RRAGC,
ADGRF5, ATF3, SMAD3, ZC3H12A, ANO1, RASSF2, LMCD1, LRRFIP1, LDOC1, ABCG1, PLXNC1, CLIC4, LAMA5, SPOCK1, DPYSL3, SQLE, JMJD1C, ITGA3, DRAM1, TACSTD2, MCOLN1, ANK3, STAT6, FILIP1L, GPRC5A,
TGFB1I1, SWAP70, SLC3A2, ACTN1, DNAJB2, TCIM, SMARCC2, GDF15, ADGRE5, HECA, CCN2, ASPN, CYTH1, EGR2, MICALL1, SOX4, KRT7, SORBS2, ITGAV, FLNB, FOXO1, MFAP5, LPXN, ETS2

Down-regulated or lower (244):
ERH, MOK, MKKS, CYTL1, DLAT, PI3, BEX3, DLGAP5, HP, FGB, HACD3, NUP155, LTF, COL6A2, NIP7, PSMA6, ANPEP, MS4A3, SERPINE2, ABCC4, UBE3C, KIF20A, TWIST1, SERPINF1, SERPINB2,
RRM2, S100A9, TMEM267, TCN1, CDC20, HYOU1, PFN2, BCS1L, VTN, SPRR1A, MMP8, MSANTD2, TXNDC9, TXNL4B, COL3A1, BPI, FCN1, IL1RAP, SCGN, FAM216A, TIMM8A, OLFML3, RHOBTB3, MOCS2, CCNA2,
TYRP1, NUP37, RIDA, RIOK2, CKS2, APOB, PAK1IP1, GAL, GC, SRGN, PDSS1, DNTT, RBBP8, GBA3, ANGPT2, C1R, WASF1, COL6A3, COL1A2, CASP1, OLFM1, TBP, PTS, MME, CEACAM8,
ZW10, FABP5, RNF138, TPRKB, CYP26B1, PNO1, MRPL22, VRK1, CALML3, TAF5, WDR12, KRT13, PDHX, PPP1R3C, MRPL11, AKR1C2, PCK1, TMEM230, CITED2, NOC3L, NOL11, S100A8, NEO1, RUVBL2, RXYLT1,
RUVBL1, CDO1, FCGBP, CAMP, LEF1, FJX1, CHEK2, TIMM8B, EIF2B3, SDHAF3, SATB2, AKR1B10, APIP, DPAGT1, ORC5, PSMC6, MAK16, CFB, ACTL6A, SCGB2A2, PUS3, HSPA1A, TRIB2, AKR1C1, PSMB8,
ITM2A, UGT2B17, SUB1, AGT, ALOX5, SCGB1D2, ABCD3, SF3A3, PLPPR1, NME1, GNG11, STK32B, PAQR3, PFDN5, LMAN1, POP1, SNRPD1, SRPRB, MMP9, CSTA, ELANE, TRAPPC4, SPA17, TSPAN7, OPHN1,
ARG1, POLE2, SESN1, ENPP2, TYROBP, HSPA8, DEFB1, PPAT, SCG2, TTR, DEFA4, AIMP1, LMNB1, CEP57, BRIX1, CPB2, PRKAR2B, CD248, SDC2, PCOLCE, IFIT1, CX3CR1, PITX1, NDUFAF4, KRT10,
SERPINH1, TEFM, CD14, DPH5, WNT5A, ST18, SCN3A, FABP1, PRPF4, CFD, RPRD1A, FPR1, SAR1A, CLCA1, SLC25A15, ENOPH1, REG1B, PEX5, TIPIN, REG3A, LYZ, PTX3, COMMD10, CDC7, TNC,
NCAPD3, KRT5, MAD2L1, NUDT11, HMBS, TFF3, UAP1, WDR3, CHI3L1, SPR, TDO2, SLC38A4, PRTN3, MNDA, C1S, ODC1, NOLC1, CDC25A, SCGB2A1, PCNA, ORM1, CSTF3, TFB2M, ME2, HBB,
CYB5A, TRMT13, S100A12, CLC, IER3IP1, PIGF, RYK, TCTN2, YRDC, PBK, HBD, SKP2, PRPS1, HMGB2, TSEN2, PTPRN2, HMGCS2, C1QBP, GJA1
